# BRD-K57282030_JW-7-24-1_MCF7_24_h_1.11_um

Organism: Homo sapiens
Source: Harmonizome dataset LINCS L1000 CMAP Signatures of Differentially Expressed Genes for Small Molecules
Set type: small molecule perturbation
Association: gene-small molecule associations by differential expression of gene following small molecule perturbation
Measurement: gene expression by L1000 assay

Increased expression (50):
PNRC1, RGS13, SERPINE1, TSPAN1, CRISP3, BNIP3L, FOS, BHLHE41, BEX1, CCN2, HBP1, POLD4, GLUL, QPCT, MT1X, 1060P11.3, PCGF2, H2AC6, MZF1, LETMD1, MARCKS, NTS, GRN, HES1, TNFAIP2,
TNS3, SORBS3, EIF4B, SYF2, GPNMB, CTDSP2, IGF1R, SDCBP, CAMK2N1, TXNIP, C1QB, NOP53, VAT1, PIM1, RPS27L, C1QA, AGR2, RARRES1, CCNG2, ERBB2, INPP4B, CD163, POLR1D, MT1H, MT1F

Decreased expression (44):
ACOT7, ADD3, ANPEP, ATAD2, BTG3, CCND3, CDC25A, CYCS, CYP1B1, DTL, ENDOD1, EREG, FEN1, FYN, GGCT, GINS1, GINS2, GLIPR1, H2AX, HBEGF, IGKC, ISG15, ISOC1, MCM10, MELK,
MYBL2, NPR3, NQO1, NRGN, PCP4, POLE2, POSTN, PPIF, PRPF4, RAB5IF, RPN2, S100A7, SLBP, SMCO4, TDO2, TFAP2B, TSPYL5, TUBG1, ZWINT
